Organism: Homo sapiens
Source: Enrichr library RNAseq Automatic GEO Signatures Human
Set type: genes differentially expressed between conditions of a GEO RNA-seq study

Up-regulated or higher (250):
ABCA1 ABCD4 ABHD4 ACKR4 ACYP2 ADAMTS2 ADAMTS5 ADD3 ADGRD1 ADH1B ADH5 AKAP12 ALDH1A1 ALDH2 ALDH6A1 ANGPTL2 ANTXR1 APCDD1 APOD APP ARHGAP26 ARSG ASPN ASS1 ATP6AP2
B2M BGN BMERB1 BRD3 C1orf21 C1R C1RL C1S CABCOCO1 CALCOCO1 CCN5 CCNG2 CCPG1 CDH11 CDKN1C CEMIP CFAP44 CFD CHD3 CLEC3B CLU COG5 COL16A1 COL1A1 COL1A2
COL3A1 COL5A1 COL5A2 COL6A2 COL8A1 CPQ CREBRF CREG1 CRTAP CSTA CTSA CTSB CTSD CTSK CYP1B1 DCN DDR2 DHRS3 DNASE2 DPP4 DPT DPYSL2 DRAM2 EBF1 ECM2
EEF1A1 EFEMP1 EFEMP2 EIF4B ELN ELP2 EPHB6 EPSTI1 FAM162A FAM20A FAP FAXDC2 FBLN1 FBLN2 FBN1 FBN2 FGF14 FGF7 FN1 FOXN3 FSTL1 FYN GABARAP GARRE1 GAS7
GBP2 GLDN GLG1 GNPTG GPC6 GPNMB GRIA1 GRN HEXA HLA-A HNMT IGF1 IGF2 IGFBP3 IGFBP5 IL17RB IL6ST ISLR ITGAV ITGBL1 ITIH5 ITM2B JAZF1 JDP2 LAMA4
LAMB1 LAMB2 LAMC1 LAMP1 LAMP2 LBH LDLRAD2 LOX LRP1 LRRC37A16P LRRN4CL LSAMP LUM MAF MAP2K6 MAPK7 MARCKS MBP MFAP4 MFAP5 MKX MME MMP19 MMP2 MTHFD2
MTREX MXI1 MXRA5 MYLK N4BP2L1 NAALADL2 NCOA7 NFIA NPC2 NREP NUPR1 OGN OMD OSBPL1A P4HA1 PAM PAPPA PARD3B PBX1 PBXIP1 PCMTD1 PDCD4 PDGFRA PDGFRB PHKG1
PLAC9 PLBD2 PLCD3 PLEKHA5 PLPP3 PLTP PODN PPIC PRELP PSAP PTGDS PTGIS PTPN13 PXK QPRT QSOX1 RABGAP1 RARRES1 REV3L RFTN2 RHOBTB3 RHOJ RMND5A RP11-484L7.1 RPS29
RPS6KA2 SBF2 SECTM1 SEMA3B SEMA3C SEMA5A SERPINE2 SERPING1 SEZ6L2 SGCD SLC25A23 SLC2A12 SLIT3 SMARCA2 SMIM14 SMPDL3A SNX9 SPARC SPOCK1 STAT1 STAT2 SULF2 SVEP1 TARS3 TCEA3
TGFBI THBS2 THSD4 TIMP2 TMEM59 TMTC1 TNC TPD52L1 TPP1 TSPAN2 TXNIP UBE2E2 USP53 VCAN VGLL3 VSIR VSTM4 WNT2 WNT5A XAF1 XPOT YPEL5 ZBED3 ZC3H6 ZCCHC24

Down-regulated or lower (250):
HSPA5, SEPHS1, VCP, CLSPN, UHRF1, CCT2, CDC45, PTMA, MAGOHB, EBNA1BP2, TPM3, H2BC9, AK2, CDC23, OXTR, MRTO4, PRR11, SURF4, H3C10, RPA3, DLGAP5, POP5, NCAPG2, ODC1, UBE2A,
PIMREG, CCT4, NOC2L, FKBP4, BUB1, BIRC5, UAP1, PTGES3, TIMM17A, GGH, H3C8, CYCS, MCM5, LMNB1, COX19, GINS4, HERC4, MCM3, IL7R, CENPW, CBX5, PBK, TRA2B, PSMB2, NRG1,
SFXN5, POLA2, RFC2, LY6K, ATP5MC3, ALYREF, UBE2N, LRR1, NUF2, SF3A3, HMGB3, CORO1C, DTYMK, PHLDA2, PTTG1, RANGAP1, RFC5, SPC24, F3, ARPC5L, FUBP1, RNASEH2A, PCNA, CKS1B, CEP55,
ZWINT, CHAF1B, HNRNPD, ZNF207, SMS, NUP88, MRPL13, WDFY2, LSM5, CENPH, POC1A, C1QBP, CDC20, EXOSC9, RAD51, PSME3, SKA3, MALL, CEP20, TRIM55, RAN, SRP9, CDC6, NQO1, CENPN,
DIAPH3, FARSB, TFPI2, WDR5, DKC1, VRK1, SNRPG, TEX30, EBP, USP14, SRSF3, DAZAP1, PGP, MTCH2, POLE2, PTS, SNRPE, NETO2, MRPL3, RRM2, BRI3BP, NUDT21, OXCT1, VDAC2, TRIP13,
SPRYD7, LIN7A, TUBB, RGS20, EME1, ILF2, SRSF7, GMNN, KNSTRN, CCDC34, MCM6, GTSE1, CIMIP2A, CHAF1A, GSPT1, CMC2, TACC3, COX20, CDKN3, RNF126, SPCS3, DHFR, POLR2D, NRAS, NME1,
MLX, EZR, HAUS2, CACYBP, CTPS1, FXN, SGO1, MYPN, RACGAP1, CSTF3, SIN3B, MKI67, KPNA2, TMPO, ELOC, NAA50, UBE2S, MZT1, SAPCD2, CDK2, SRSF1, GNPNAT1, MCM4, EIF2S1, TM4SF1,
BUB3, CYB5B, PRC1, RNASEH1, LRRC59, EXOSC2, XRCC5, RPGRIP1L, KIF20A, PRPS1, MAD2L1, MRPL12, TNFRSF12A, PAICS, RPL22L1, HMGB2, MRPS25, HNRNPA2B1, WDR76, TPX2, ANLN, GOSR2, CCT5, SHCBP1, TUBA1C,
RANBP1, MTHFD1, CCT6A, SAMD11, SNRPD1, GINS2, TMEM167B, JPT2, JPT1, CDK1, KIF2C, NUSAP1, POLR3K, ID1, UBE2L3, WDR77, NDC1, SRSF2, SFXN1, ACAT2, FGF5, EEF1E1, DDX39A, STMN1, TUBB4B,
HMMR, NSD2, SCFD2, ATL3, CDCA8, COX17, NRIP3, LMNB2, HSPE1, MIS18A, NCEH1, BMAL2, TCP1, PLEKHB2, FAM149B1, PCLAF, SNRPF, GLIPR1, RPAIN, UBASH3B, PA2G4, SFPQ, CDCA3, CCNB2, TFDP1

Set: Decay Constants Half-Lives Proliferating GSE117121 1
Study: GSE117121
